Organism: Homo sapiens
Source: Enrichr library LINCS L1000 Chem Pert
Set type: genes differentially expressed after treatment with a drug or compound
Resource: https://clue.io/

Up-regulated or higher (21):
HSPH1, MELK, CLDN7, AURKA, CDKN2D, CTRB2, PTK2B, DPF2, JPT2, PTPRC, PRB1, IGHM, ATXN10, MMP1, HEMK1, ASGR2, COPZ2, CYP2R1, ERC2, FAM149B1, ADH5

Down-regulated or lower (7):
ASMT, CLINT1, CNOT6, DSN1, GABBR2, HAVCR1, TNFRSF21

Set: CPC010 PC3 24H-BRD-K93229693-10.0
